Organism: Homo sapiens
Source: Harmonizome dataset NIBR DRUG-seq U2OS MoA Box Gene Expression Profiles
Set type: drug perturbation
Association: gene-drug perturbation associations by differential expression of gene following drug perturbation
Measurement: gene expression by RNA-seq

Increased expression (1121):
UPP1, SRL, UBC, SLC3A2, ATP6V0B, TNFRSF12A, ID3, CD63, CPAMD8, TM4SF1, SPHK1, GCNA, VGF, CEBPB, PEA15, ARL14EPL, CUTA, CITED2, BEX2, CDPF1, AEN, ATG101, MAP1LC3B, TAGLN3, AUP1,
CDC42EP1, MYL12B, SLC25A21, IL11, CIAO2B, ITPA, NAT9, SNU13, SERF2, ZNF655, PCID2, CXCL8, IL24, PHC2, YIF1A, HGS, NOP10, DNAJB2, APOBEC3B, SDC4, PIM3, SPNS1, FRMD6, SQSTM1, DMBT1,
RPL37, SLC1A5, PTPRN, NDUFB8, ZNF593, PPP1R15A, MYCT1, MAFF, TMA7, EIF1, PFDN2, TMEM205, RBM4, NR4A1, MED10, DLL1, NR4A3, CSNK2B, INSC, GSTO1, MT2A, YRDC, YBX3, RNF114, SEC61B,
RNF5, EXOSC5, NME1, NR4A2, RNF181, MYC, EIF6, CSRNP1, DNPEP, ARC, EXOSC4, IL6, CHMP1B, MYEOV, LRRC75A, EIF3D, RPS10, GALE, MYL12A, ATP5MC2, PHLDA2, FOSB, LY6K, CSRP1, GNG5,
XAGE1A, PPIF, NFKBIB, PLAUR, DUSP12, INSL4, TMSB10, RAB32, MAFK, RPLP2, PPP3CA, IL32, SMDT1, LAMB3, NPM3, TSTD1, CYSTM1, SH2D5, LARP6, RAMP3, NUPR1, SERTAD1, MPLKIP, SLC2A1, ATP6V0C,
GDF15, ARL14, DUSP2, FOXD1, EVA1A, UBL5, PFN1, RHOC, BOLA2B, GPN2, XBP1, MAP1LC3B2, SUPT4H1, SH3BGRL3, MLC1, RPL31, EMC6, IER2, COA4, TMEM208, RPL35A, FSTL3, EIF2S1, FAM168B, ATF3,
MCL1, ZFAND2A, GADD45A, RPL22, HCN1, TIMP1, FST, TOMM34, NDUFS6, RPP25L, NFYC, BRK1, UBXN1, LTAP1, UBALD2, GLIPR1, MRFAP1, C11orf24, KIFC3, POLR3D, EGR4, TXNL4B, TMED9, PSMB7, ATP6V0E1,
ZFAND3, VSTM1, RPL9, SESN2, SCG5, NOP16, ERVK3-1, DCDC2C, COPZ1, MAP2K3, PSMF1, WDR45B, AKIRIN1, ADPRHL1, SYNGR2, EIF3I, CREB5, NDUFA6, EIF4EBP1, TSPAN4, FOSL1, ZFP36L1, QSOX1, RPL12, RPS17,
RPL4, BBC3, SERP1, M6PR, HSPB8, GPANK1, PYCR1, ERH, MFSD12, PHF24, VEGFA, RELA, BYSL, MMP3, UBE2D3, IRAK1, UROD, RPLP1, TMEM45A, JPT2, LYPLA2, PRR20G, ATF4, AK2, DGKI,
FKBP9, FTH1, DRC4, CD274, MAFG, KCNG1, SLC6A8, KDM7A, NTRK3, HPCAL1, RNF7, SUN3, BLOC1S1, ASB1, RNASEK, KRT10, SYP, DDIT3, KIF26B, EMD, RPL30, ABL2, PMEPA1, TRA2B, PPP1R1C,
TRAF1, RYR2, BDNF, SURF4, MT1E, KLF15, NELFE, CLDN1, MRPS16, TMEM198, DPH2, STMN4, BAG1, TMEM190, PHLDA3, TAX1BP3, YKT6, IL23A, CHCHD2, AREG, CCL3, MKX, PHF5A, LRP10, ETV4,
SLC25A39, SLC48A1, RPSA, YDJC, TKTL1, PSME3, BOD1, SCAND1, SLC7A5, KCTD5, TOLLIP, COX6B1, KRT7, GOLT1A, RNASE7, RPL38, ZNF697, NDUFB4, DGUOK, MRPS23, RPS25, SNRPF, TSLP, GLRX, DDX5,
TMEM258, MRPL36, B4GALT3, HDAC5, RPL29, DDTL, B4GALT2, CREBRF, WBP2, COX7C, PRMT5, SMAGP, OSTC, AAMP, OST4, HLA-E, RPL27, CHURC1-FNTB, TMEM33, PPP1R14B, WDR45, SLC75A1, ARF4, CDK6, SAMD4B,
HLA-A, APH1A, SLC22A1, NBDY, DERL1, BCL2A1, PTPRF, HPX, DUSP3, IL6R, ERCC1, SEC61G, COX5A, BOLA3, GPR176, TRIB3, CCND2, C11orf68, PPP1R35, PITPNB, ZNF580, PVR, AHCYL1, RUNX1, CCL4,
NR1D1, DCBLD2, CERS2, RELL2, B3GNT5, RFNG, CIRBP, PTRH2, SH3GL1, FGF1, ERRFI1, DPM2, MRPS17, SHMT2, TMEM268, DAD1, ARFGAP2, SDSL, ZFYVE27, RNF39, MPV17, EPHA2, NEURL3, TNFAIP3, ITPRIP,
MCFD2, YIPF3, PSMB2, ZNF554, TXNIP, URM1, OR2B6, PPY, CKS1B, DMKN, OXLD1, PLEKHB2, UBQLN1, MANBAL, PXDC1, JOSD1, SLC35G2, OVCA2, LSM1, ALOXE3, FKBP1A, UNC119B, NFKB1, SERINC3, POLE3,
EEF1AKMT4, SLC38A1, UFM1, TSC22D1, PSMD9, TIMM9, ARFRP1, DPF3, YPEL5, FAM241A, LETM2, RND3, GABARAPL1, STC2, CHAC1, TMX2, RBX1, ACP7, WASF2, TRPV2, TPT1, FLNC, SLC20A1, RELT, VWF,
YWHAG, SGTA, PSMA5, ORMDL2, CD163L1, CPNE1, RBM39, C5orf46, LAMTOR5, ZNF316, IL18, RPS19, CD300LB, ADGRG6, TNFRSF10B, COX7A2L, RRP9, KRT81, TRPV3, UBE2Q1, EGFL7, UBIAD1, FAM86B2, KCNMA1, SLC35F2,
B3GAT1, ATIC, CYTH4, TADA3, USP36, E2F4, IL7R, SDHAF1, CCN2, DUSP5, BCL10, DCTN5, ANTXR2, CATSPER1, LSM5, SP140, CCL3L1, POLR1B, SNAPC1, SLCO4A1, ATP6V1G1, CSTB, MCTS1, RAD23A, KCNH8,
SIGMAR1, BCL7B, NDUFAF3, FXR2, FLCN, PIGBOS1, DNAH10, TMEM167B, SLC25A22, RPS4X, CEBPG, STX5, PYCR2, MFN2, POLDIP2, KXD1, YIPF6, RPA3, EEF1B2, ARHGEF2, SLC16A6, RANGRF, IGSF9B, GRINA, GULP1,
SLC52A2, NBEAL1, TTC9B, MRFAP1L1, MAF1, CDV3, GNG12, FAM24B, SCRN1, MSANTD3, KLHL21, DNAH17, BTG1, BCL11B, ELOC, SPCS1, GOLGA7B, EIF3H, CDO1, SFTPA2, CNBP, ZPR1, CRK, CLNS1A, NME2,
PMAIP1, CHGA, BAIAP2, COX19, ZFP36, CHGB, ZNF749, TAFA5, DUSP14, AVPI1, TAF9, OSER1, PPP1R18, SLC25A38, CSF2, IL1A, CHIC2, CD151, TMEM14C, SMIM26, STX3, TXNDC17, ABT1, DAZAP2, PSG4,
VMA21, C19orf25, PAGE2, TMED2, TRMT61A, YIPF4, ATP5F1E, UBE2QL1, EMC8, CCDC50, SELENOS, SLC35A2, AIMP2, ABCB1, ATP5MF, KCMF1, TIMM17A, DAGLB, FBXO32, VPS37B, ANAPC13, FKBP1C, RFLNB, ASNS, PIP4P1,
DXO, GPR137B, CFAP58, PPP2CA, RHNO1, IGFBP1, LGALS3, RPP21, CCL20, SLC16A9, DCTD, STK40, DUSP10, TRIAP1, EIF4G1, ETF1, TM4SF19, PMF1-BGLAP, FCMR, CIB1, SYF2, RELB, TFE3, FRG1, SH2D4B,
DOHH, SLC43A3, PSMG2, ATP11A, RPAIN, SF3B4, SLC25A25, SLAMF7, RCN1, LBX2, SRPRB, KLHL24, TXNL4A, ADAMTS17, MTCH1, SWI5, TFPI, RAP1GAP2, MMP9, NFATC2, RNMT, TNFRSF9, ATRAID, EMC3, GAR1,
THAP10, JUN, PLAAT1, DHX33, OTOS, TRAPPC6A, SMIM12, VSIG2, ARRDC4, GTF2A2, RAB7A, FLVCR1, BAK1, ZNF787, HES7, ZNF703, C8orf33, MRPL10, PCK2, PDCD11, GRWD1, PTRH1, OGT, RIOK2, RRP12,
NPC1, SLC39A1, BET1, TRIML2, CCDC142, NIP7, MTHFD1L, HNRNPK, NEDD9, MPZL3, C8orf82, STRN4, CHURC1, COX17, SNX11, CCL4L2, PTHLH, PNPO, TXNL1, SUSD6, SETX, SYPL1, RUNDC3A, NT5C, PRELID3A,
ESF1, OCIAD2, HERPUD1, RRAD, DDX17, CHMP4B, RBMS2, CYLD, KLF16, SNRPG, RNF44, UCN, HAX1, CFAP20, NCBP2AS2, U2AF2, GORASP2, HNRNPF, OCIAD1, CHTOP, COL4A2, SDCBP2, ADIPOR1, CD22, RASD2,
NDUFAF2, CD59, RRAGA, NCDN, ZNF853, NFKBIE, PNPLA2, SARAF, C6orf58, PNO1, ZNF79, HSPBAP1, PPIL4, IL1RAPL1, CXCL3, SLC39A13, CSNK1E, ERICH1, PSMD4, SSR2, DCAF4L1, C14orf119, MIF4GD, FBXO17, UBALD1,
MTHFD2, HIF1A, ARFGAP1, HEY1, SLC41A3, NFKBIL1, ETS1, ST3GAL1, MMADHC, ST7L, TRIM27, POLR2G, MIMS1, PTGS2, RPL10A, MITF, RAMAC, LETMD1, HRNR, SCAF1, HDAC9, AHCY, COPA, RFTN1, ARMCX1,
MAD2L1BP, FRMD4A, SELENOK, TAPBP, PRKCE, TEX261, GRID1, PMPCB, HEBP2, TRIO, CCNT2, FOXK1, AMPD2, WWC1, HINT1, GMNN, EIF1B, AKIRIN2, NOL6, KLF2, TOX4, SAMD4A, LIF, ADORA2B, TMEM115,
ZIM3, YWHAB, COL5A3, XRCC4, DGKD, UBE2E1, MED27, KLRC2, EIF3M, DUSP11, SERPINA6, PRKG1, TGFA, RHOB, SKIL, CHLSN, JAGN1, CBX6, CDC42, SRF, CASC3, ELP3, POLR3C, CCNB1IP1, BTBD10,
HYPK, MAK16, COMT, POLR1D, RIMS2, KDSR, LAMA1, COL17A1, ZNF622, FOXO1, SYNE1, BAX, RP9, ASPHD1, GPAT4, PAGE2B, ATP5PF, ZNF550, FAM107B, GDPD5, KHDRBS3, FOS, IDS, SLC2A3, NEDD4L,
NDUFV3, CAB39, ISG20, METTL23, UBE2A, COX6A1, ZNF460, SPRED3, ACTR1B, ZKSCAN1, BLOC1S3, CTDSP1, LCE1B, SLC25A45, INHBA, MAPK8, EPG5, UBE2Z, DLGAP1, DERPC, C1orf56, EMC4, FJX1, SRFBP1, BEX4,
PPP1R2B, ALDH18A1, ACTR3B, RPL39, PHF21B, CNPY2, PLAG1, PAWR, NDUFB11, VGLL4, MAGEA4, CDK7, ERN1, PRR9, PTPN1, VAMP4, NECAP1, NDUFC1, ARL9, VPS37A, PFDN6, NFKB2, GAL3ST1, GSTZ1, POMP,
ZSWIM8, TRIM8, PLK3, PARP6, PISD, FGF5, SINHCAF, CPLX1, GPR3, MAPK1IP1L, PRNP, ORAI1, CDH4, MCRIP1, TMEM158, RNF41, ARMC10, ATP6V0A2, ZNF568, TMEM192, AOC2, AOX1, PLPP5, BFAR, PLA2G4C,
PKD1, CHPF, TIMM23B, UBE2B, THYN1, MRPL18, PAEP, MCRIP2, G0S2, UTP25, HMOX1, SNIP1, PEX39, NDUFAB1, PRMT1, SMIM13, CHCHD4, BOD1L1, DPF2, FGFR1, HTRA2, GOLGA8A, LRRC41, GRB2, TRIM58,
NR3C1, MTG2, ATP6V0D1, UNC13A, SPX, FURIN, TMEM200A, PXMP2, EPAS1, BSDC1, RGS17, MRPS18B, KDM6B, CERS6, AXL, CYP1A1, TFB2M, RPS27A, PIP5K1A, ERO1B, ZFP30, PSMB1, TMEM59, LIMK2, ANTXR1,
POPDC2, PHF20, BCAS4, NIPAL4, ZNF791, PRKAB2, PRKAB1, EIF2B5, ATP5MG, NLRP3, GPR87, CTNNA1, MCTP1, DGAT2, VAV1, FDX2, TMEM39A, SLC39A14, SGSH, FOXK2, ATG3, SATB1, TMEM184A, MIS18A, AMIGO2,
NIFK, WDR27, BEST3, PRKAA2, TM2D1, CYB5R1, NANS, ANKRD50, DNAJB5, TMEM52B, TNFAIP1, ELP5, HERPUD2, TMEM203, AAR2, IRF2BP2, DCP1B, ZNF582, ANKRD1, ATP6V1D, ATP1A4, ZHX2, ACAP1, COX7A2, PDE10A,
LRRFIP1, UQCC1, RAMACL, C12orf42, ENDOV, CSNK1D, HOOK2, ADM, CCDC32, FOXO4, FZD6, COBLL1, SFT2D1, DNAJA2, HIKESHI, RNF145, GCNT2, ARID3B, DNAL4, TBCA, ABHD14A-ACY1, FOSL2, HSBP1, COMMD3, FXYD2,
JAM2, HOXB9, CAMTA2, CC2D2A, ISL2, RFT1, ANKRA2, UTP4, MXRA7, SRP19, MED8, EGFR, SMOC1, CLDND1, CSTA, ANTKMT, PTP4A2, CNKSR1, ARMCX5-GPRASP2, TWNK, PABPC1L, NATD1, RPL7L1, DHRS11, BCL6,
SCAMP2, ZC3H11A, ACAD8, PPP1R11, MPC2, TSG101, RPL15, BUD23, FN1, LRRC8A, JMJD1C, ACVR2A, FOXJ3, MOK, SELENOM, ATG12, SACK1G, ATAD1, EID2, SPATS2L, UBAC2, ABI2, SLIRP, PSMD8, SLC25A19,
WTIP, CD40, DUS1L, ETV5, WDR82, DNTTIP1, ROBO4, BID, TNFAIP8L2-SCNM1, FGF13, RETREG3, PPP1R2, DYRK3, HTRA1, OSTM1, CYP4F2, KCTD20, MRPL49, PHB2, C1QBP, AKR1A1, DNAJA3, FGF8, NECAP2, PINLYP,
ITPR2, RBIS, STOM, TDRP, B3GALNT2, SLC6A15, C15orf61, MFF, NXT1, RNF10, POLD4, APOM, SLC43A1, FOXO3, HMGA1, SLC36A1, LTO1, ZDHHC2, MIB1, SEC11A, FAM110A

Decreased expression (1327):
HSPA8, TUBB, HSPA1A, NDUFB10, GSDMD, TUBB4B, CDC20, REXO2, TUBG1, DNAJA1, PSMC3, TUBA1B, TPI1, JPT1, UBE2C, BIRC5, PDXK, TK1, CRYAB, PTRHD1, HSPB1, MYBL2, RPL28, CDCA3, FADS2,
UQCC3, RPS15, CENPX, CARHSP1, CALR, RPS3, RRM2, RPS14, TMEM109, NDUFB7, RPL19, PRDX1, PTOV1, RPL13A, AP2M1, LGALS3BP, DTYMK, NCAPH2, AP2S1, THY1, MRPS11, SNRNP25, CALM3, TNNT1, TACC3,
PLK1, MVP, RBP1, VIM, NTHL1, SCD, GSTM4, MARCKSL1, STMN1, TMEM9, MRPS34, KRT75, XRCC6, TROAP, TOP2A, TWF2, HDGFL2, PNKP, BIN1, RABAC1, STX10, PRR11, KIF20A, IFITM3, PCOLCE,
GAMT, DNAJB1, TEDC2, PRPF31, PSRC1, IFT22, TPM1, MCM3, NIPSNAP1, VCP, TBCD, AURKB, SH3D19, PCLAF, RPL27A, CCNB2, PPP4C, LRIG1, ANXA2, TMEM160, PIF1, ECHS1, MAP7D1, MSRB1, MBOAT7,
DGCR6L, TUBB2B, RHOF, CBX2, ERG28, SYNGR1, PDLIM1, ANXA11, CENPM, GINS2, NPPC, TCF19, CNPY4, CRIP2, ROGDI, USP5, CCT7, NDN, GSN, CENPA, KEAP1, TUBA3C, LGALS1, PAFAH1B3, MRPL14,
DLGAP5, CCDC167, C1QL1, TECR, NPLOC4, MKI67, KIF18B, LPCAT4, RPS27, ANXA6, AKR7A2, EDN2, NDRG3, PRPF8, MAGED1, DCXR, PRMT2, FZD2, TRIM16, IGFBP6, PKM, GALK1, RPS9, C1orf198, CPA4,
SNX17, SERPINH1, HMOX2, SNRPB, TRIM28, ZDHHC12, TRAPPC1, FHOD1, SARS2, TRMT2A, CCNE1, NME4, OLFML3, GAPDH, TNNI3, RRP36, DPP3, LOC112694756, HNRNPD, URGCP-MRPS24, NF2, SSC4D, ASAH1, MXD3, GNAI2,
DMAP1, MVD, MAP2K2, RPS23, CYB5A, FSD1, CCNB1, POLD1, GTSE1, RPS5, IDH2, C19orf33, VDAC3, TSPO, TNNT2, SAFB, AURKA, EXOC3, CDT1, NUCB1, PIKFYVE, GTF3C5, NIBAN2, LSM2, PGP,
FDXR, RRP7A, TIMP3, PSME1, CDCA5, CISD3, LDHA, PDZD2, LAYN, PTTG1, NDUFS7, PLOD1, PGK1, MICOS10, BCAR1, MGST3, AP4M1, TUFM, MAGED2, CCDC12, RNF187, CDCA2, SOD1, TAF6, DNAJC8,
RBFA, MYL2, TMEM256, EIF5AL1, FSCN1, LAGE3, DCTN3, VKORC1, NDUFB9, GPS1, UBA1, POLA2, CPNE2, CSE1L, NRM, TKT, PIMREG, MELK, BLVRA, MAGED4B, RPN1, UBL4A, QPRT, HYAL2, HJURP,
SLC25A10, CDKN2C, STUB1, MVB12A, MRPL55, RAD9A, DAG1, ARL4C, SRRT, MED25, UBB, POLR2E, EHD2, RNPEP, DBN1, NAA38, TMSB4X, FES, ALDH16A1, CCDC102A, SPATA33, CENPO, L1CAM, BMP4, GNPDA1,
PHGDH, SAC3D1, TLN1, CCS, CCDC9B, CENPB, KIFC1, METRN, HSD17B10, EEF2, MYH9, S100A11, KRT8, SF3B2, HDLBP, RTN4R, RANBP1, FUS, FDPS, MTHFD1, IPO4, RUSC1, MMP24, NUP62, TBCB,
HAPLN3, MAP4K2, LOXL1, PDIA4, CENPF, BCKDK, RPL18A, DNAJC9, LMNA, BOP1, CCND3, MYL9, CLPTM1L, PRPF19, CNFN, FANCA, LDHB, UBE2L6, MZT2B, POLRMT, HAPLN1, RPL18, P3H1, PCYT2, SDC1,
NDUFS5, PACSIN3, PPM1F, SACK1D, CLDN4, NELFB, HRAS, SERPINB6, ZNF511, PLCD1, SCARA3, ACTN4, NDUFA9, RPL8, VPS51, NONO, P3H3, MISP, SDF2L1, GPC1, PRPF6, HAUS8, DALRD3, LMF2, NCKIPSD,
SCRN2, DHRS2, MCRS1, ESPL1, TIPE1, KIAA0930, KANK2, SEMA7A, RPS7, POTEF, ISG15, AURKAIP1, MCM5, EPHB3, SHMT1, SDC3, MIIP, KCNJ3, SLC2A4RG, CDKN3, FASN, KIF22, DDX41, OGFR, BRI3BP,
PARP2, GAS2L1, RASSF7, DPYSL3, TREX1, RUVBL2, AK5, SNRNP70, MMACHC, LMNB1, ACOT7, AP1S1, LPCAT1, ALAD, SLC22A17, UNC13D, RNF26, SKA1, TUBB6, CCDC85B, IFITM2, MRPL12, GADD45GIP1, TYMS, AHNAK2,
MOV10, ARHGEF40, UNC45A, DEF8, MRPL11, NES, ASMTL, CACNB3, CMBL, INTS1, MANBA, PLCXD1, FOXO6, DIPK1B, BEX3, FOXM1, ZCCHC17, CAMK2G, CDC42EP4, APLP1, HMGB2, SLC29A4, PLEKHG3, WDR62, EHD4,
S100A4, NDUFS2, PHLDB1, SLC25A3, JTB, PTK7, DDRGK1, IMPDH1, DBNL, PNKD, ARPC1B, RPS13, NCAPD2, SNUPN, STK25, ANKRD39, INTS11, SOX12, LINC02762, RNASEH2A, ATG10, KHK, UBAC1, DNAJC5, CCHCR1,
PSMC5, SPEG, KDM1A, CINP, TCF25, ARPC1A, ASL, SPTAN1, MCM6, CTSH, ECI2, UBE2L3, IDH3G, SSNA1, NAA10, PLPP2, ATAD3A, R3HCC1, EHBP1L1, DGCR8, TRIP10, DYNLL2, GNA12, CLMB, UCK1,
CCDC134, TPM2, CHTF18, KIF2C, SRSF3, CHST12, TFDP1, A1BG, MRPS7, CAV1, ANXA1, TUBA1C, RPL36, SNF8, PGAM4, NOL12, KRT18, MUSK, NME3, P4HB, TTYH1, LCMT1, MEPCE, CCNA2, TRAP1,
MEA1, PDLIM7, GLIPR2, UQCC2, SNX8, TPGS1, RPL32, ESYT1, HSPA1B, TMEM132A, EIF4E2, DFFA, MRPL30, CHCHD6, SAP30BP, CXCL14, SPATC1L, RPS6KA1, PDPN, NINJ1, COTL1, TUBA1A, RNF216, FAU, SPTB,
TUBGCP2, PMM1, WDR18, MICOS13, CCNF, CDK1, POLR2F, PHF19, PAQR4, DCPS, GM2A, DAXX, CKAP2L, ATAD3B, TARBP2, YIF1B, PTMA, B4GAT1, S100A10, THEM6, SCO2, MYPOP, EEF1A2, NDUFAF8, RIPOR1,
NEK6, SUV39H1, MVK, FXYD6-FXYD2, TMEM37, DBI, CAMK1, BUB1B, ADORA1, HIGD2A, CACYBP, TCF7L1, THAP7, DNMT1, PUSL1, SNX21, NQO1, MRPS26, FAH, ALKBH7, PCYOX1, ENO1, C1QTNF2, KIF4A, UBL7,
BRAT1, TMSB15B, PAF1, FLYWCH2, DPEP3, PSMC3IP, SERPING1, REEP2, CKLF, SURF1, PTMS, TRAF7, CD81, TAGLN, PSMD3, ALDH3B1, ATP5IF1, S100A6, RNF138, LDLRAP1, C19orf53, FOXS1, MAP4, CALB2, RPL35,
SPC24, CDC45, SMAD6, STRA6, HAUS4, DOK1, UNC119, SMARCD1, DDAH2, KLHL25, FAM20C, DEPP1, MAGI1, EFHD2, TIMP2, NDUFS8, PRAME, POLR2J, RABIF, RECQL4, PBK, IKBKG, BCAT2, USB1, PARP1,
EZR, CAPZB, HIRIP3, ANLN, EPS8L2, AP1M1, ALKBH5, COMMD9, NEURL1B, UXT, ALDH3A2, PPP2R5D, KAT8, POLR1E, SPAG5, TRPC4AP, NPRL2, SDR39U1, HNRNPA2B1, KDELR3, SLC25A1, TRAIP, IFI6, ARL4D, PAPSS1,
CYBC1, SLC25A15, HSP90AB1, SZRD1, STK11, UCP2, DHCR24, COMMD4, TMEM120A, TIMCC, SDC2, EFNA4, ARRB1, PPDPF, AIFM2, ECH1, VPS72, CHEK2, EBPL, NAP1L1, CENPT, TRIOBP, MRPL16, PHPT1, P4HA2,
FSTL1, NREP, HR, LRRC20, PNPLA6, MOGS, KNSTRN, ANKRD2, PSMD1, SMARCA4, DCTN1, DHPS, PPP1CA, EIF2AK2, CDK5, ADA, POMGNT2, CDC37, CTDSPL, SYNPO, CXXC5, COX4I1, SOAT2, APEX1, PI4KB,
VDAC2, FTL, CIAO1, IMPDH2, CALM1, OAZ1, LFNG, CDC16, NT5DC2, ARPC4-TTLL3, ANXA8L1, CLSPN, LRR1, ANAPC15, PCIF1, PITPNM1, PFKL, RGS12, HNRNPM, AKIP1, EIF4A3, MXRA8, BABAM1, RRM1, NECAB3,
DUSP9, GNB1L, SYTL1, SEPHS1, LMNB2, RPS11, NOTCH3, HOXB13, DDX54, TGM2, NACC2, CDC34, TPGS2, SUMO2, FANCD2, ITPKA, EMP2, EPHB6, RAB40C, TXN2, CKB, EIF2S3, SNRPN, LAMP1, NCSTN,
PRMT2IP, SMARCB1, STEAP3, ITGB4, UQCR10, HMX2, CRTAP, GSTK1, EPB41L1, ZCCHC24, UBE2T, WNT6, FN3KRP, AP1B1, SEMA3B, CDC25B, GABARAP, CEP131, IDH1, CAPN2, TSR3, C6orf136, UQCRC1, MICALL1, SSR4,
NADSYN1, PRC1, TPST1, CANT1, PPIL2, POLR3H, TNFRSF1A, APLP2, IGFBP5, PHETA2, COL16A1, SAMD11, C1orf53, CCM2, TALDO1, HDAC7, SALL2, GPX3, CDC25C, WDR46, B4GALNT4, RITA1, STIP1, CORO1B, CDK11A,
SAPCD2, MRPS9, CCDC22, RIMS3, RSL1D1, RAN, PTCD1, ILK, CUEDC1, HMCES, HDGF, RANBP3, GALNT17, TP53I11, HRCT1, CPSF1, ACAA1, BCS1L, TOP1MT, NDUFA8, PPP1CC, RPL34, NOC4L, ALAS1, RPL7A,
NUDT1, EIF3K, SIVA1, FLNA, MED24, CUEDC2, MPST, TPX2, TTC38, RAB7B, EXTL3, ATPAF2, FBXO2, TGM1, RCAN3, MYL6, RPS27L, MRPL46, TNS1, MPZL1, INPP5J, FIBP, SGCB, THOC5, MRPS25,
NOC2L, TUBB4A, SPC25, SLC67A1, CENPH, KIF20B, SUPT16H, LMBR1, ZFPL1, KLHDC3, TNS3, PLCB3, LRWD1, PFKP, HCFC1, ATP5F1D, OBSL1, UBTF, ADCK5, DPCD, ELAVL1, XPO1, CAPN5, ACO1, NCAPH,
MINDY4, ELAC2, ANP32B, MPRIP, MSMO1, PAX5, FLYWCH1, ADD1, EFTUD2, PRXL2B, FBXO44, PRRX2, PKMYT1, NUBP2, GALNT2, TIMELESS, CALM2, ITGAE, UQCRFS1, CLU, KCTD14, UBA52, GPX8, NBEAL2, FAM114A1,
GNAZ, TMPO, MICALL2, MYRF, FEN1, APOL1, TMEM53, JUP, STARD8, ARRB2, SLC12A9, ABHD6, TBC1D1, TCP11L1, SELENOW, ST13, C1D, LAMTOR2, MCM7, CCL26, NRGN, EHMT2, SHFL, ALPP, SAP130,
ANAPC5, FAM89B, RAB15, MAPK3, SPECC1L, FZR1, SERBP1, SPSB3, UGP2, TUBB2A, CCT3, CREB3L4, CASTOR2, FANCI, FBLIM1, RAB26, LIMS2, SIPA1, GPR162, RPL3, EVL, IFT122, ECI1, DHX9, ARAF,
SNPH, AKR1B1, SMIM29, PRKD2, TEAD4, SSRP1, NHP2, GFER, C12orf57, AHNAK, METTL26, RTN3, LOXL4, TBC1D2, PHKG2, ANAPC11, INCENP, COLGALT1, C1orf35, YWHAQ, SNX7, ZBTB45, WDR76, FBLN1, PPP1R9B,
FKBP4, RPL41, DECR2, FOXP1, NUP93, SPACA6, CS, BLMH, RASSF4, TP73, MTFR2, CBR1, MAPK12, CARM1, MFAP2, AP2A1, IGSF9, MAPKAP1, WFS1, RTCB, ARL3, ATG4B, PDK2, CCDC34, LZTS1,
PFDN1, TMBIM1, NOL3, RABL6, CDCA8, MYO1E, ALKBH4, PLD2, MPPE1, KLC4, TNIP1, RAB34, INTS4, NLGN2, HADHA, PRR14, JUND, SEPTIN9, DNM1, AMPH, KIF3C, MSL1, FANCG, NMU, KCNN4,
TGFB1I1, GPS2, DHX38, KCNIP3, ILF2, PINK1, HEXIM1, THAP4, STAT2, KYAT1, STARD7, FASTKD4, SPSB2, ACOD1, DHRS4, GDE1, LCTL, PRKCSH, RASA4B, CERCAM, PARD6G, SLC27A5, NUDT8, MED16, HMBS,
ATP5F1A, TCEAL2, YLPM1, MORF4L1, TMEM271, EIF3B, SUN2, SLC27A1, QTGAL, CDCA7L, E2F1, PGRMC2, RAD54L, ERBB2, OTULINL, BRICD5, RMND5B, HMG20B, THOP1, ANKRD9, NEIL3, GOT2, TRABD, ARHGEF39, NIN,
SIRT2, RIPOR2, CYB561A3, REPS1, CYTH3, EPDR1, MRPL37, ARPIN-AP3S2, SYT17, MOB3B, ASF1B, ST3GAL2, MAP3K6, LAMTOR4, GNPTAB, KCNH3, SREBF1, DEK, MYH10, LSM10, EPHX1, ASPSCR1, SNRNP200, RAP1GAP, OTULIN,
CKLF-CMTM1, SELENOO, YBX2, SLC26A6, NAP1L4, CCDC74B, RTKN, TYK2, NSDHL, MRPS5, PRDX2, KRT14, MSI2, RARRES2, GTF3C1, SPG7, DKK3, KCNMB4, TRPV4, PREX1, RBM10, IMPA2, PPID, ANO8, TACR1,
PCBP4, FTSJ3, PODXL, LYPD6, ARL6IP5, CAMK4, ARSI, VPS16, SEM1, NTPCR, ASAP3, OGDHL, CDK4, FKBP3, ABI3, NSD2, MOSPD3, CTSV, FAM162A, TSEN34, LMCD1, VASH1, PXMP4, WNT11, TANK,
CHST6, TICRR, ACSS2, MYD88, DPYSL5, MBLAC1, APBB1, CYB561D2, SPPL2A, OSBPL10, PDE4A, WASHC5, B4GALNT1, PSORS1C1, NUMA1, OAZ2, GTPBP3, MPND, YWHAE, STARD4, CKAP5, CENPI, EBNA1BP2, ZNF467, DNM2,
ALDH7A1, FAM217B, PSMA4, FLOT2, SAMHD1, TCTN2, HSD17B4, GPNMB, RPL22L1, HERC2, SLC12A7, CCT8, DENR, VAMP8, NAPRT, PTBP1, PPP2R1A, MAP1S, MPG, OSBPL5, TMEM161A, HSPD1, CORT, DYSF, CLIP3,
LRRC45, PFKM, CC2D1A, TMEM106C, HMMR, C1QTNF6, JADE2, MRGBP, MAPKAPK3, CWC15, CA12, POLR1A, TIMM10, AHSA1, C1orf21, MRPS15, FKBP1B, MAGED4, MAB21L4, EEFSEC, CTSA, ZNF592, GPRIN1, CADM4, CLCC1,
TRIP6, GLB1, ZMYM3, DSN1, MTA3, PRKCA, NCF2, OPLAH, RAB5IF, TBC1D22A, PMPCA, PRIM2, CABIN1, MAPK14, SPCS3, CMTM3, ANKRD13D, TMEM255A, NPC2, TECPR1, HSPE1, BUB1, FAM193B, TMEM97, ENHO,
RPL23, ACTR1A, COL18A1, SLC27A4, SHCBP1, PCDHB13, GPKOW, HDAC11, CRELD2, RPUSD3, SOX18, MRC2, KIF5C, FAM50A, SYTL3, ZNF71, PRIM1, MN1, CCT5, LRRN1, ZNF32, ADAMTS12, GLI2, CENPU, IARS2,
KIF5B, HIP1R, UACA, CDK5R2, NFRKB, YPEL1, IQCE, DTX2, ERGIC1, DDX1, PCDHB5, ARHGEF25, RPUSD1, ESCO2, ANKRD52, SRPX, E4F1, AURKC, CTNNBL1, ALDH1L1, INO80E, STN1, SH3BGRL, MAN1B1, PRMT7,
RHOBTB1, EIF2AK4, SRSF2, EHD3, HSPB2, EDF1, HSP90AA1, C6orf15, SH3PXD2A, CAPN1, PROSER2, NUDC, EIF3C, CCDC28B, MICA, NOVA2, TBC1D10B, PIH1D1, ATOX1, HACD3, TEX264, PCCB, TMEM121, PRELID1, CARD16,
HMGB3, CCNI

Gene list: S0-EE-Y7IR_10uM
Dose=10uM, 4-(((6S,9AS)-2-allyl-1-(benzylcarbamoyl)-8-((2-methyl-2H-indazol-7-yl)methyl)-4,7-dioxooctahydro-2H-pyrazino[2,1-c][1,2,4]triazin-6-yl)methyl)phenyl dihydrogen phosphate, Wnt signaling inhibitor, Inhibitor of beta-catenin/TCF transcription targeting CTNNB1 (Novartis, 71509159)
Link: https://pubchem.ncbi.nlm.nih.gov/compound/71509159
